Organism: Homo sapiens
Source: Enrichr library LINCS L1000 Chem Pert
Set type: genes differentially expressed after treatment with a drug or compound
Resource: https://clue.io/

Up-regulated or higher (86):
MNAT1, JPT2, ABCA5, ZWILCH, CDK13, CCL25, CIB2, GTF2E2, FAIM, SMNDC1, ZNF79, SLC5A6, CTF1, IGSF9B, ZXDC, CA14, GHITM, ARHGAP33, ELK4, BMP10, CHD8, DSP, GABRB3, KANSL2, GLP2R,
CROCC, NMT1, CAPN10, UTP14A, ARHGAP35, IPO9, APBA1, ZNHIT2, CACNG4, IL15, LAP3, ADRA2A, NABP1, ZNHIT6, ADH5, ARIH1, ZWINT, ATP11A, CCDC106, CLDN15, ZNF787, REEP5, BLVRB, RBM15B, PAN2,
PIGH, SLC14A2, CEP76, CARMIL1, C1orf35, ATAD2, OXA1L, AKR1B1, ITGB5, HOMER2, CACNG5, BCLAF1, ZNF783, ATP2B1, EN1, ATP2B3, GUF1, AASS, SH3BP5, ADRB3, SLC25A13, AQP1, ZXDB, HSD17B11, CLCA2,
CYP51A1, ZNHIT3, FBXL12, PTK2B, IGFBP1, C5, APOBEC3G, EPOR, NPAS2, SUB1, ARL6IP1

Down-regulated or lower (34):
- ACOT7 (acyl-CoA thioesterase 7)
- AGGF1 (angiogenic factor with G-patch and FHA domains 1)
- AGL (amylo-alpha-1,6-glucosidase and 4-alpha-glucanotransferase)
- ALDH9A1 (aldehyde dehydrogenase 9 family member A1)
- ANK2 (ankyrin 2)
- ANKRD13C-DT (ANKRD13C divergent transcript)
- ASAH1 (N-acylsphingosine amidohydrolase 1)
- ATP1B1 (ATPase Na+/K+ transporting subunit beta 1)
- ATP8B2 (ATPase phospholipid transporting 8B2)
- BAD (BCL2 associated agonist of cell death)
- BAHD1 (bromo adjacent homology domain containing 1)
- BZW1 (basic leucine zipper and W2 domains 1)
- CCL22 (C-C motif chemokine ligand 22)
- CCND3 (cyclin D3)
- CD320 (CD320 molecule)
- CENPC (centromere protein C)
- CHIC2 (cysteine rich hydrophobic domain 2)
- CHST3 (carbohydrate sulfotransferase 3)
- CTSD (cathepsin D)
- DENR (density regulated re-initiation and release factor)
- DHRS9 (dehydrogenase/reductase 9)
- DNAH3 (dynein axonemal heavy chain 3)
- EED (embryonic ectoderm development)
- EID1 (EP300 interacting inhibitor of differentiation 1)
- EML3 (EMAP like 3)
- FTSJ1 (FtsJ RNA 2'-O-methyltransferase 1)
- GINS3 (GINS complex subunit 3)
- HFE (homeostatic iron regulator)
- IGF2R (insulin like growth factor 2 receptor)
- IGFALS (insulin like growth factor binding protein acid labile subunit)
- LHFPL6 (LHFPL tetraspan subfamily member 6)
- MELK (maternal embryonic leucine zipper kinase)
- PSMD2 (proteasome 26S subunit ubiquitin receptor, non-ATPase 2)
- RRN3 (RNA polymerase I transcription factor RRN3)

Gene list: CPC006 HEPG2 6H-chr 2797-80.0
